Organism: Homo sapiens
Source: Enrichr library RummaGEO DrugPerturbations 2025
Set type: genes differentially expressed after treatment with a drug or compound
Resource: https://rummageo.com/

Up-regulated or higher (570):
TENT5C, CSTB, NPC2, KIF5C, PBXIP1, PDRG1, ERI1, MATCAP2, ENPP2, SDHA, HABP4, STOML1, CCNYL1, RRAS, ARRB2, ACAA1, TMED9, HLA-E, CHST1, SDC4, CIAO2B, RMC1, HPCAL4, ATCAY, VAT1,
ZSCAN32, C1GALT1, APLP2, MT1X, DIRAS1, HLA-DMB, PPM1L, MPV17L2, ANKRD13A, HMG20B, KCTD17, H2BC21, ALDH4A1, CDKN2B, ABHD6, ULBP3, ATOX1, HSPA4L, OSBPL6, PAIP2B, GPATCH11, SEL1L3, CADM4, VAT1L, AKTIP,
ARMH4, EIF4A3, DNAJC12, RTN2, PPARGC1A, HDHD3, EEIG2, PLEKHH2, RHPN2, FAM89B, DOP1B, NHERF1, LRCH2, PLAAT3, FGFR4, METAP2, MAPRE2, AGTPBP1, LZTS1, PRKCA, ZNF775, ZMYND10, MLF2, PTPN1, GIPC1,
ARL4D, NIPAL3, ATP6V0E2, JPT1, COTL1, VSIG2, MICOS10-NBL1, LPCAT3, PARD6A, NOSIP, SESN3, ERBB3, VCL, PTMS, GPRC5A, IFT43, GAMT, CAMSAP3, PGM2L1, MAP9, KIF20B, SKAP2, GOLGA8O, KDM1B, PLS1,
FAM53C, SLC25A10, DUSP12, FYN, ACTG1, TTLL7, FAM131C, RAB5C, RIPK4, PLCG2, OTUD7A, GMPR, IPO13, TUBB4B, NRGN, THSD1, GCDH, DHDDS, SLC44A3, OASL, FAM234B, GMNN, ACSL3, TNFRSF21, ARHGAP29,
CYSTM1, ASPHD2, DNM3, NDST4, ASMTL, PPM1J, SYP, C6orf89, GFRA2, SNCB, SUCO, H1-2, ARHGAP30, UNC45A, ATP7B, SERPINE2, GFPT2, GDF15, NXF1, CDON, RGS9BP, SEPTIN4, MICA, RASGRP2, SEC11C,
DKK3, SGTB, EZR, GLCE, LRBA, SLC46A3, RPAIN, ATP1B1, MIF4GD, GLS2, ETHE1, CRY1, RSU1, EFNB2, SLC39A14, SNX1, NOA1, DHRS7B, TMEM255B, SLC35D4, HES7, CCIN, MARCHF2, AZIN2, GNAI2,
LLGL2, UGCG, PLCXD2, TUFT1, SERPINI1, PRR5, GPX3, FXR2, PDGFRL, DAGLB, RETSAT, PCP4L1, TPST2, RIMS3, SLC4A8, WSCD1, SUSD4, F11R, SCN4B, WIPI2, BSG, H2AC19, ERMP1, MAN1A1, EPS8L2,
CA2, PPP1R1B, CYP2U1, MCAM, CORO1A, TMEM169, EXOC6B, CSRP1, PID1, HSPA5, HPSE, A4GALT, ZSWIM6, SLC12A2, CHST2, PMEL, H1-10, EVI5, TMEM38A, SLC2A4, AQP3, CADM3, CCN2, SYT3, APEH,
LRRC20, SRGAP2, SLC37A4, PREB, MICB, ADRB2, FAM220A, IL21R, STC1, TDRKH, TUBB3, AHCYL1, GDF11, TTC13, PXYLP1, CGREF1, ATP6V0A1, DEPTOR, TMEM102, STK17A, TMOD2, SLC31A2, IFI30, SLC38A1, HOMER2,
ING1, RNF182, EML2, NYAP1, HEXIM1, TSPAN13, CHST11, LGMN, MMP1, BMAL1, PCDH9, RUVBL2, GGCX, NANOS1, USP53, CSRNP1, PLAT, PEG10, NANS, DNAAF3, AKR7A2, DNAJC1, PDE6D, SAMHD1, PCYOX1L,
MICU1, AHR, RHBDD2, CLTCL1, ATP6V1G2, NPTN, ARG2, GRAMD1C, CALY, TOR1B, MNAT1, DENND4A, CHEK2, TIMP3, TLCD3B, TSPYL2, EPOR, NEDD4L, WDR54, IDS, SEMA3F, ATP8B1, DRAP1, PDXP, AP4E1,
TSPAN33, TPPP, ZNF280A, CALR, CXADR, MOB2, STMN2, DDAH2, OTULINL, H2BC4, GOLM2, AGFG2, NGFR, MYO5B, FAM107B, EDEM1, EGFL7, MKNK2, ULBP2, PDLIM3, TENT4B, RPS6KA1, CYB5R1, KHDRBS3, MTUS1,
CALCOCO1, LIFR, ELOF1, NFS1, BIK, PODXL, RBKS, ACBD7, ST3GAL5, ASRGL1, TMEM198, PAG1, ITM2C, MMP16, PLA2G4A, PPFIBP2, TNFAIP1, ROPN1L, DACT3, SLC41A2, SYNGR2, GAPVD1, SMIM10L2B, NT5DC3, P4HB,
KHK, PLA2G12A, CPEB3, ADAM15, UBL3, LRRC1, MYZAP, CCM2L, FRYL, CCPG1, TUBB2A, HAGH, GMDS, DAAM1, ATP6V0D1, SHISA7, SECISBP2L, STUB1, PKP2, MYEF2, SLC25A44, IL17RD, SLC25A39, LMCD1, SCG2,
ALAD, RRAGD, ICMT, PI4K2A, RB1CC1, RASD2, CREB3L4, MERTK, REEP6, FAM3C, ALS2, H3-3B, LTA4H, SLC30A3, ENO2, HLTF, ELAPOR2, TINAGL1, KLLN, THEMIS2, EXOC3, SPAM1, PYGB, SCAMP5, PMM1,
EHD4, TLCD4, SYAP1, PABIR2, WDR19, CDPF1, CPEB4, TUBB2B, TNFSF9, HSP90AA1, PPP1R16B, ZNF23, NOMO1, REEP1, PPM1E, ELOVL4, ATP8A1, PDZD7, MOCS1, SPAG9, KDM7A, BCAS4, USB1, POLR2L, STX7,
AHCYL2, TOR1AIP2, HES6, SNRNP48, PITRM1, SEPTIN6, TRIM36, ADIPOR2, KCNJ10, PCYOX1, GM2A, SND1, TRAFD1, CEND1, SYTL3, SLC38A3, MOXD1, ITGA1, SPATA17, SLC17A5, PIGS, PITHD1, KCNN3, CASP9, UBE2S,
AVPI1, ABTB3, PINK1, POU3F1, ESYT2, TSTD1, LRIG1, RIC1, GALNT10, KATNB1, TTBK2, OGFRL1, TSPAN9, ELOVL3, SORT1, IGSF8, TMEM205, NCOA3, EFL1, TMEM170B, SFTPA2, AIF1L, SEMA4F, BLVRA, CLPTM1,
ANO10, MAPK8IP1, BBS2, MAPK9, DNAJC6, DGAT1, TM7SF2, EML6, PLCD1, MTMR10, SCPEP1, DNER, MAPRE3, NCEH1, PIM2, PCDH1, DCXR, H2BC11, ENDOD1, RAB3B, PPM1G, LRRC75A, TXNDC16, BAIAP3, SBNO1,
CTR9, NPC1, ITGA6, CDK5R2, SYT7, ACADVL, STX3, HECTD3, RELL2, PPP2R2C, WDR17, SLC25A42, SNN, PPP3CA, BBS9, GRB2, FBH1, CLCN4, MPP2, SLC2A3, CHRM4, SMOC1, PHOSPHO1, UBXN1, TESK2,
SIRT2, TRAPPC1, CTNNBIP1, CAMK4, GFUS, SNTA1, IL1RAP, OLFM2, TEX2, RUNDC3A, SFRP1, CYTH3, STRBP, TMEM86A, PIK3R3, ABAT, H1-0, DOCK4, ABCG4, BTN2A2, DHRS2, SRXN1, EFNA3, ATF3, CCDC112,
RAB26, LMOD1, PTGES, ATG101, IER5, SLC17A7, MAN1C1, TAF13, CKB, CARHSP1, PTTG1IP, MAOA, ENPP1, ACOT7, YIF1B, MGAT4A, AP1S2, FOXO1, UNC13B, SYT12

Down-regulated or lower (1744):
MEX3B, TRIP12, CERS2, CRTC3, TCF12, DEDD, OLFML2B, APOBEC3C, ARGLU1, PKN3, GNB4, SPATS2, UBE2R2, ZNF282, CRISPLD1, SLC5A6, PES1, DGLUCY, ZBTB14, WDR55, EIF3A, ZBTB1, SMYD5, RAB33B, KALRN,
PTPRA, KRT4, FADS2, NAGPA, IL20RB, AKT1S1, PTPN18, PPP1R8, FERMT1, SRSF8, CTBP2, KLHL27, INTS14, CNOT2, U2SURP, PYGO1, HERC6, INO80D, CPSF7, SMARCD1, NRP1, PPIG, FGD1, RANGRF, GNAL,
OGG1, CDK12, FBXO30, KIT, CCDC102A, MRPS11, BTN3A1, FKBP2, DFFB, FOXA1, RTKN, RCC1L, CCR3, TRAF3IP2, CREBZF, DENND2B, EPC2, ALDH5A1, KCTD15, NOP16, HNRNPM, ZNF275, TREX1, NFKBIL1, CTDSP1,
LMO3, ZCCHC3, FLII, ZNF746, SHISAL1, TBX1, MRM1, NAT10, VPS72, PRPF38B, PDS5B, ATL1, GPAT3, ITGA4, RNASEL, SMC4, ALPK1, PSMC3, MATR3, HMGN2, SLC39A11, PER3, PLAAT4, EIPR1, AMPD3,
NUCKS1, FANCI, PITX1, HRNR, SUSD1, CCNE1, METAP1D, CEP192, CLASP1, MINDY1, SNAPC5, LIMCH1, CISH, AHRR, TIMCC, RPL7L1, HSPE1, XBP1, NLGN4Y, FHL2, SPAG16, PRICKLE1, TNFAIP2, VEGFC, ZNF608,
SMG9, EXOG, ANGPT1, DENND5B, ZNF207, ZC3H11A, GEN1, RAB1B, TAX1BP3, TK2, UTY, SOX12, AAAS, ATF6B, TOE1, ITPRIPL2, KIF20A, COA7, HDGFL3, LPXN, TNPO3, RAD51AP1, BEX3, EPC1, CELF1,
RIN1, ABCB6, RUFY1, RNF169, ARNT2, MAP3K6, DSEL, LTBR, MSI2, ACSL5, N4BP2, LAMB4, DNAJA1, PHF19, CNTNAP1, KANSL1L, ARMC6, BRD9, LYPD6B, CCN4, GPX8, ZNF521, USP25, ARTN, USP13,
PARP10, TEAD2, DGCR8, CP, AP4M1, KDM3B, SFMBT1, PRIMPOL, AEN, IRF9, JOSD1, NADSYN1, PLCD4, DNAJC17, DDX28, TMEM250, PLEKHS1, MLC1, ETF1, NUP50, IL1R1, LRRN2, CCL2, SH3YL1, P3H4,
TRIP13, EWSR1, CASC3, FLRT2, IRX1, INTS6, PCDHB16, ZNF414, ZC3H7A, EXOSC8, CSTF2, LANCL2, PITX2, EXOSC10, TSKU, TBXAS1, TAB2, SYNCRIP, HJURP, USP1, TMED1, CDCA5, PGAP2, CCND1, MOGAT1,
GADD45GIP1, PRR3, NUP35, HMG20A, NREP, TFG, PMF1-BGLAP, EIF4A1, MYD88, CMTM3, KIF15, DCPS, ADRA1D, C1orf216, ZNF263, RAD51D, ZCCHC9, MBNL3, MKRN3, TFPT, GTF3C6, LIF, PRP4K, UNKL, BID,
DMAP1, SRSF4, TACR1, ZEB2, HNRNPF, ATOH8, TBC1D32, FASTK, WBP11, METTL16, ERAL1, TPM4, RBMS1, ITPA, SEMA6D, USP18, RARRES1, NAA15, NR1H3, CLEC1B, PSME3IP1, RBAK-RBAKDN, WDR4, TRIP6, RBMX,
POGZ, HFE, GSDMD, SCAF8, APH1A, FDX2, JPH2, MLLT10, DARS2, FKBP4, ZNF76, TIMM13, CTPS1, C1RL, RBM42, FBLIM1, IGF2BP3, CFLAR, CDC20, SPG11, PBX2, DDX56, TXNDC15, ENC1, RTL8B,
CIRSR, USP21, GANC, SLC9B2, MTR, DOCK7, ANP32B, CENPN, MPDU1, FANCL, JRK, PDLIM2, TFDP1, SLC35G1, ITGB8, DCAKD, PLEKHO1, TRMT13, GNL3, NUP155, ZMYND8, TRAF3, TMEM132B, VSIG10, KIAA1586,
TMPRSS4, ADAMTS1, TUSC1, GINS3, GNAQ, DNPEP, PPP2R1A, GPATCH4, TBKBP1, LY6G5C, NT5C, TAOK1, MC1R, ADAMTS9, PGLS, SMYD2, SMOX, FBXL19, TOR1A, PARVB, CASP4, ERMAP, APOBEC3B, JCAD, ZSCAN29,
RNF152, EMP3, PRR19, EIF4ENIF1, MGST2, VPS54, MELK, MTMR4, DLGAP5, HOMER3, SLC12A7, ABHD14A, TRMT2B, TRNT1, SHISA5, PCBP1, FAIM, CDK5RAP2, VPS51, PUF60, NPRL2, SMURF2, KIF4A, IFI44, WDR5,
AKAP6, SHOX2, GATD3, TCF7L2, PARP11, TYMS, KPNB1, SRSF5, PYGO2, TGFB2, RCC1, DDX60L, PHF8, CUL7, SEMA3A, RBM10, BRD1, KAT5, IRAK1, USP22, NCR3LG1, KEAP1, SMARCE1, GYPC, CWC22,
CAPN2, RNASE3, AVEN, ZBTB38, NASP, TM9SF4, RIN2, GEMIN4, TUBB6, SLC25A43, PXDC1, TARBP2, TCF25, TSR2, PMEPA1, SPIN3, NCOA2, TPM1, RCC2, NUP85, TRIM65, HECW1, NAV3, DCP1A, CNDP2,
CKAP4, MAGOHB, TMEM138, ZMYM4, IL27RA, NEK6, MGST1, NSMAF, DCAF5, RELB, KIF23, SPIN2B, SRC, ZNF383, TRIM16, TOR3A, TRPC3, CLIP4, NEDD4, GAR1, CHRAC1, TACC2, HSD3B7, UCK2, KDELR1,
SF3B3, SULT1A1, MX1, ST8SIA1, AMOT, NMI, CTPS2, CDC25B, APCDD1L, EEF1AKMT3, HOXD10, CYB561, SERF1B, PHAX, ABCF2, ALKBH4, SHPRH, LOXL1, TSEN2, HNRNPDL, TLE1, IMP4, LZTS2, MRPS18B, JADE2,
CD33, PSRC1, IDH3B, UBA7, SNX5, C19orf12, IQCB1, PTGR3, TMEM268, HNRNPL, LATS1, E2F3, VPS36, TMLHE, ZIC2, PTPN12, RIOX2, PDCL3, ZNF777, ZNF618, SIRPA, CYP26B1, CRMP1, WASHC2C, B9D2,
LRSAM1, SLC14A1, MRPS26, POU6F1, SORBS3, HDAC9, TAF1, ST3GAL1, JADE1, PKP3, SIRT5, TNIP1, PEX14, SSRP1, ZBTB12, CBLN2, ALYREF, MTHFD1, AIM2, MALT1, METTL1, TMEM18, PCDH18, ZBTB2, DHX37,
FBXO5, ARHGAP31, DET1, HUNK, CPEB2, LMO4, RGS14, IGFBP4, SPAG7, LRFN4, ISOC2, VRK2, ARFGAP2, TRIM38, PGGT1B, FAM111A, NGRN, TGFBRAP1, SPIN4, ST3GAL4, HNRNPAB, PCGF3, FAM217B, RFX1, CLPX,
QTRT2, SRMS, DNAJC2, TLCD3A, ANGPTL2, DNAJC9, MIS18A, DNAJB12, NYAP2, CENPK, GFER, GTPBP4, NOB1, POLR1D, PPIP5K2, TMEM185B, MTG1, SRSF1, IDH3G, EGF, UBE2E3, ZNF532, RAB27A, TMEM129, LEF1,
ATIC, FBXO4, TMEM258, TNFRSF1A, MUC1, TRIM22, MRPL38, PER2, F2RL2, DPYSL3, PI15, EPHA4, DEK, CCDC59, EIF4G2, PLEKHA4, SETMAR, FBXO11, MTHFD1L, RNF6, LTV1, MECOM, RTP4, TMEM39B, APOL3,
SMARCA1, SMARCC1, CTSO, DOCK10, DSN1, MCRS1, PGAP3, ZNF33A, SLC25A13, KDM5D, PHKA1, DNAH5, ATP11C, CLIC1, ZNF362, REV1, BEND3, KANSL3, ZMYND11, ZNF43, CDC45, ADGRG2, KCNN4, MRPS2, MTIF2,
WASHC2A, IFI35, TIMM21, SMAD9, NCAPH, TOMM40L, COQ9, DRG2, ITPKB, ZXDB, NCAPH2, RPRD2, TMEM222, ZNF428, ELAPOR1, TLK2, PAICS, TLK1, SPAG5, WEE1, ZNF202, LRP12, ZFR, DHX30, PSMB2,
INPPL1, SIX5, CCDC12, ALG14, PPP1R11, ZNF714, SLC47A2, COLEC12, PAQR7, STAT6, RFTN1, KLF12, ATN1, CWC27, LHX8, CCDC50, IVNS1ABP, C11orf68, PRDM11, ZWINT, USP9Y, MGME1, FMC1-LUC7L2, C8orf82, GINS1,
URGCP, RABL3, UBE2L3, ZNF426, PNPLA7, NLRX1, TSR1, RASL11A, RCBTB2, KCTD12, KCNE4, POLD3, FUBP1, PTPRK, C9orf40, ADAMTS5, RDH10, DNAJC7, PATZ1, IL17RE, ZBTB24, SNW1, ZNF621, CDCA8, DRC8,
CHST14, NCSTN, PSMG4, NUPR1, SFXN4, GBE1, ARHGAP11A, CDK6, SET, ZNF605, SNX9, SREK1, IGFBP5, AIMP1, TADA3, PSMB8, ANKRD44, THOC6, PNKD, UBTF, AREG, DIS3L, NCKAP1, TEF, LRRC34,
USP46, PHF11, KIF2C, GTSE1, DDRGK1, CDCA3, PLPP5, CNTLN, KAT2A, NCOA5, POGLUT3, METTL3, COLGALT2, PPP1R3F, OAS2, NFKB1, PLPP2, MED24, AFG1L, VIT, FOXD1, APBA2, INTS3, ORAI3, TUG1,
SOX5, HOXC4, EOGT, UBAP2L, MLLT11, STRA6, ARPC1B, ZNF511, PRPF38A, SLC16A14, ZFP30, IKBKE, RBM5, LDB2, CYREN, KITLG, SNCAIP, GTF2IRD2B, UNC5C, VARS1, UBXN4, TATDN2, CXXC5, PLEKHJ1, MX2,
BTN3A3, CCDC86, ANKRD28, PIGU, ARAF, SH3TC1, TMEM243, NAA60, SERPINB8, SEPHS1, HNRNPA3, ALG12, TP53I3, BHLHE40, TNS2, METTL17, POLDIP3, DDX17, KIF22, MEIS2, GBP4, FN3K, GLDN, SKIL, RALY,
MRPL3, WDR43, PIGO, DHX35, NELFCD, DDX23, CAPRIN1, ZNF528, THUMPD2, HGSNAT, ST3GAL3, RNASEH1, FIZ1, TCEAL4, UBXN6, POLE2, DIAPH2, SENP1, MED16, ASXL1, DDX59, FMN1, CTDNEP1, PANO1, CIART,
TNFRSF12A, ELF4, PIP4K2B, TBX15, PARP2, QTGAL, PCDHGA9, PBDC1, SERPINA2, ABCA4, ZNF721, TOPBP1, CENPO, EEF1AKMT1, PMM2, ISOC1, UBQLN2, ZNF791, ELOVL6, FZD1, PARD3, ALDH3A1, MRAS, ANAPC1, DDX5,
ACOT11, SLC38A1, SAMD11, HR, NCAPG, ARMCX6, MCM6, ALCAM, TMCO4, CTSZ, MOV10, PARP12, ITGAM, KRT2, IFIH1, MEPCE, NSUN3, UBE2J1, KAT6B, RFXANK, GTPBP6, RSBN1L, ICA1L, MRPL54, CENPM,
MMAB, HNRNPD, ENOX2, FLVCR1, TRAF1, UGDH, SMAD3, MRPL23, MTA2, HYI, RAB34, STEAP2, GRIN2A, NUFIP2, CARD8, RAB30, BARD1, RHBDD3, ERCC6L2, IKZF4, EYA1, ALDH3B1, CALD1, TFPI, ROBO3,
PBX3, CCDC197, TGIF2, KHNYN, BRPF3, MLKL, NPAS3, STXBP5, SP3, KAT7, PANX2, ZNF644, DRAM1, QSER1, BRD7, SRSF7, AP5S1, CXCL12, KLC4, ST20-MTHFS, UFL1, B4GALT2, OSBPL1A, FXN, CYTH2,
FASTKD4, ITFG2, OTUD4, MTPAP, CCDC88B, MAPK1IP1L, ANXA11, BCAT1, DHX33, PYROXD2, PRC1, ST6GALNAC2, GPR183, PKNOX1, ACVRL1, CDC25A, CPSF4, C1QTNF6, TBL1XR1, CDH6, EEF2K, PARVA, PEMT, HSBP1L1, KLF11,
RBMS3, BRIP1, C8orf33, CD2BP2, DHRSX, WDR18, BANF1, MID1IP1, ZEB1, GPATCH3, CSNK1D, L3MBTL2, AK8, PSMB10, USF2, PDCD7, CASP6, EPSTI1, DNAJC22, MCRIP1, DXO, APEX1, OLR1, PPP4R3A, TNS3,
VGLL4, FOXF1, RSAD1, MTERF4, VCAM1, KPTN, TYW3, MASP1, RRM1, MON1A, ALG13, ROM1, UFC1, TNFRSF11B, PDS5A, CDK15, YDJC, ZNF736, SORD, MROH2A, COL1A2, PLPP4, CAMKK1, RABEPK, YAP1,
CAVIN3, BOC, IL7R, TMEM44, YY1, SPDL1, INKA2, RFFL, RFC4, IFRD2, POPDC3, MAGED1, SERPINH1, FOXL2NB, DLX1, PFN1, TP53BP1, TACO1, HEATR3, WARS2, ITPKC, ZNF507, PARP16, PCDHB13, ABCC4,
RAB7B, RABEP2, LIN9, APOBEC3D, SLC35B1, TRIM8, SAMD9L, CNTNAP3B, BUB1B, SMARCB1, TRIB3, DNAAF9, NR2C2, CMPK2, KCTD14, ZNF503, MYC, F12, ANP32E, DPH1, GLT8D1, POLA2, THRB, BCCIP, SLC7A11,
CBR3, SPATS2L, CCDC9B, FAM13B, GPSM3, ATP12A, RPIA, SPART, PAX9, ARSJ, PPWD1, ZNF254, PCF11, BTN3A2, ELF2, WDR6, RUNX2, ATF7IP, IPO9, GBP1, CRACR2B, HDGF, SMAD1, ZNF738, PRPF39,
PBLD, UBR5, C1S, HMGB3, UTP14A, PATJ, NAIF1, RBBP4, XPO4, ELAC2, SLC2A4RG, CASP2, CLOCK, TOP1MT, SUSD5, GGNBP2, CAMSAP2, KANK1, GIMAP2, REST, PTPN9, CNTNAP3, PLA2G4C, FAM216A, LSM14A,
ARL16, BAZ1A, ZIC1, DENND11, NUP153, ALDH16A1, PUM3, DPP3, CD22, EVI2B, PHF2, FLT3LG, TRMT10A, ABCC3, URB2, TNFRSF14, IL34, SENP6, ATF7, XAF1, ETS1, ZNF33B, NSD1, APOBEC3F, TAF1D,
FHIP2A, FIP1L1, CEP135, LRIG3, SH2D4A, TRIM21, MAZ, UBA5, CCDC22, HIGD2A, KRIT1, TMEM164, PRMT7, NIPSNAP3A, ZZZ3, IPO4, TRAF5, COX10, DUS2, OBSL1, NMT1, SETDB1, TMEM223, SNX21, RAB43,
EGLN2, RSRC2, POGK, BRIX1, GOSR1, MAT2A, IFI16, SZRD1, RANBP1, SYT15B, MOV10L1, MTMR1, SLC35D1, KIF26B, PLEKHA2, POMGNT1, NDC80, DDX39A, EBF1, KDM2B, CLMP, ZNF787, ELP6, NAGLU, EXO1,
PON2, CASD1, WDR46, LRRC41, NDUFS2, SNCG, KCTD1, KIRREL1, HECTD1, PIGW, CAPN1, TFAP4, SLF2, ZNF367, SLC43A3, AIFM2, PABPN1, TRMU, GRWD1, FOXF2, SANBR, UBE2Q2, NONO, PARP4, XRN1,
KCNMA1, GPRC5C, SLC7A6, TNFSF12, PLK1, ITGA8, METTL8, TDRD3, NR1D2, PQBP1, BTBD6, DNAJC11, NEXN, ARF6, CENPL, AGPAT2, TIMM44, DCAF4, COL3A1, PGM5, ANXA8L1, DUSP28, DTX3, AEBP2, MGA,
ZNF689, SRRT, ZFP91, WNT5A, METTL4, OSR1, AGO4, PCDHB14, LMNB1, ZNF655, ZNF652, ZNF300, LARP7, KCTD7, RARG, MSANTD3, ADNP, RRP36, GPX7, CILK1, LYSMD2, RCCD1, TIAL1, SCD, ZC3H14,
NME4, PDGFD, ADAR, EARS2, SP100, FASN, TYSND1, SCMH1, ZNF333, SNTB1, TMEM229B, CC2D2A, ETV6, URM1, CUL1, VPS52, GLMP, NEIL3, SEMA5A, PARP8, SLC25A15, INPP4B, FLOT2, HNRNPA2B1, ZNF302,
HSPBAP1, TIMELESS, IL7, PARP9, USP24, SLC25A24, SFPQ, WDR45, FIS1, STK11IP, NRSN2, TFCP2, TSTD2, IFIT3, LPAR6, ABCE1, DDX39B, AKT2, SMC1A, ZNF660, GPR39, MCPH1, FOXL2, TLE5, FAXDC2,
ZNF827, ZBED5, MCM7, CDH11, APOL6, DPH2, RGS3, GTF2I, MTRFR, EMG1, EFS, DELE1, PTP4A3, ZFPL1, ZNF496, TP53, STAG2, SPRY1, HDAC7, ZFY, TET2, ATAD2B, CCNA2, SYNDIG1, RBCK1,
GATAD1, P2RX6, USF3, SLC2A10, MMP2, TUBGCP3, SOAT2, KLHL42, ABHD4, BFSP1, DHRS3, HNRNPH1, CASP1, ZNF395, ATF5, NPTX1, BBX, EIF2B5, LASP1, ING5, TRMT61A, PLK4, SMC3, PPIF, CLPP,
EDNRA, LRRC47, NINJ1, TAS2R10, TMEM143, MYLK, ERAP1, PDE5A, MACROH2A1, SP140L, RNF220, UBP1, SRSF10, TAF5L, IVD, CDCA7, SMG5, SFXN1, PSMD7, PRDM10, FBXW4, HNRNPU, NSUN4, ADRA2C, MMP14,
ERAP2, PJA1, PCDHB12, PARP14, PRNP, HPS4, STAP2, SRPRA, PPP1R3E, PCDHGA6, SPON2, ARID2, PSMB5, EYA4, WNT5B, RNF150, NUBP2, BCLAF1, SPPL2A, KRABD2, HNRNPA0, CYP27A1, DTX3L, HNRNPUL1, MRTO4,
MBNL1, DDR2, WDR77, PHF23, PDGFRA, GALR1, VPS35L, TAF6L, PGAM5, FCHSD2, DMAC1, TUBB, PYCARD, TRIM5, SNRPD2, CCNE2, LACC1, SART3, ZNF580, COMMD4, TYRO3, PITPNM2, ZMYM3, PUS1, PDGFRB,
SPRED1, KBTBD2, DZIP1L, ESF1, IMMT, PHETA2, WDR13, GSTZ1, KRR1, U2AF1, MAP3K20, POLR3D, HSPH1, SLC22A5, MAPKAPK5, CDCA4, HMGB2, CHST15, AURKAIP1, NME6, MCM5, TRO, COMMD5, CRYBG1, MUTYH,
ZNF628, PCDHGB2, RAN, IFITM2, TCERG1, TLNRD1, CHTOP, SOCS6, ASPSCR1, GOLGA1, UBE2C, HOXD13, KLHDC7A, MPPED2, PEF1, RBM23, IL17RC, STK36, BATF2, PAFAH1B1, RARB, TMED7-TICAM2, CTNNB1, RNF138, CNRIP1,
TMPO, DAB2, PBRM1, ARFGEF1, TRA2B, HNRNPR, SEC14L2, UBE3A, SLC15A3, DONSON, GTF3C2, NCS1, PSMC4, MXD4, OVCA2, TSSC4, UTP20, SUV39H1, SEMA4C, SMARCAL1, DOCK1, PREX2, RBPMS, FAM20B, NR2F1,
XPO1, SRSF2, C17orf75, ANTXR1, VAMP5, SUMO2, APOL2, B3GNT9, TXN2, DTD1, ZBED1, HRCT1, CHST10, IFNGR2, CEP41, DUS3L, ZNF519, NOL8, AKAP8, TTF1, PHACTR2, PSD4, DSE, PSMB9, PAX3,
ZC3HAV1, SLC16A9, KMT5B, ZNF273, AKR1B10, ANP32A, U2AF2, PRPF40A, LDLRAD4, SMIM10L1, ZNF830, S1PR5, SCAF11, FGF1, RBM43, ARHGEF25, NR2C2AP, RBM4B, AURKA, MDFIC, FRMD4B, TIA1, TXNRD2, AMER1, IQGAP2,
NRDE2, RHBDL2, ARHGAP1, SLC25A37, MCM3, FOSL1, DTYMK, SLC35H1, YJU2, CARD16, RBM39, DAAM2, MRPL41, FOSL2, DKC1, RPRD1B, GPRASP2, TOP2A, TMEM80, CCDC149, DPF2, OTUB1, MTA3, AKR1B15, LPAR1,
AK4, FOXM1, DHRS11, DDX51, CKAP2L, NFKBIA, MSL1, HAUS8, ZBTB37, LYPD1, MEX3A, FAM219B, P4HTM, TMEM35B, RHOBTB1, TTC27, FZD7, SCO1, FAAP24, SUPT20H, SREK1IP1, CHD9, APOBEC3G, MLST8, PTGFRN,
RCN1, EFEMP2, TWIST2, SALL1, BDH1, NOL3, COG7, TRIM44, MESD, IL15RA, DNA2, SLC25A38, ECPAS, IFIT2, MARVELD1, NF1, ADCY7, PCDHB2, ALPK2, IFI44L, ALX4, HAGHL, BRD8, PLPP7, EEF2KMT,
ARMC5, CDK4, DCTD, LAMB1, CHEK1, WDR76, MTX3, CHCHD5, FNDC3A, WDR74, ZFYVE19, SPATA20, MRPL9, AK5, TRANK1, TEN1, ARSD, STING1, PFAS, LUC7L2, SCRN1, CZIB, HSD17B2, NDST1, SUPT16H,
PCBD1, DUSP22, TMEM52B, BUD13, DUSP12, ADM, PUS7, ZFP64, UXT, TGFB1I1, TASOR, NFYC, PHF14, C1R, ZNF16, USF1, PRMT2, WAC, ZMYM2, PRR7, NR1D1, SF3B2, ZNF266, RBM8A, ARID5B,
RIPK1, PEAK3, CSDE1, HNRNPH3, HOXC8, UBE2Z, TARS1, ALG3, UNG, HIPK2, ZNF430, TPX2, PTPRG, DYRK1A, METTL21A, SLCO2B1, EHBP1, P2RY6, MORN4, HNMT, ZNF280D, SERTAD4, MTX1, SYDE1, STEAP1,
DDX60, UBXN8, MYLK4, PTPMT1, MYO19, USP5, ZBED3, MTMR2, WDR33, KCTD4, GPNMB, NNMT, NOP56, XIAP, KIF11, SLC16A7, ARSL, PAN3, HAUS2, SH3TC2, FBXL17, LSM7, ZFX, UGT1A9, ACKR3,
CIP2A, SNRNP70, ZNF358, DROSHA, PRDM5, RSF1, PPP1R14B, HERC3, RIN3, MMP1, PAK1IP1, CPPED1, SH3KBP1, UNK, PRKAR1B, RBFOX2, ILF3, CHRM2, UBE2E1

Set: GSE142210 3 V 1 PANOBINOSTAT HUMAN
Study: GSE142210
